Set: GET1
Species: Homo sapiens
Database: Harmonizome dataset CM4AI KOLF21J CRISPRi Gene Perturbation Atlas
Description: guided entry of tail-anchored proteins factor 1 (NCBI Entrez Gene Database, 7485)
Set type: gene perturbation
Association: gene-gene perturbation associations by differential expression of gene A following perturbation of gene B
Measurement: gene expression by RNA-seq

Increased expression (294):
EMP1, TTC21A, INCA1, CPXM1, IP6K3, FOXN4, B4GALNT1, PROX1, ETNPPL, UNC13C, SPEF2, ALDH3B1, PIWIL4, SOD3, TDRD1, ANKRD31, NINJ2, LDB3, ANAPC2, GAD1, IBA57, PLA2G10, TSHR, OPLAH, NACA2,
ZC2HC1B, TNFSF9, DNAH1, GARS1, SPATS1, CFAP52, ITGB1BP2, AADACL3, CCDC68, KIRREL2, ZNF41, SH2D7, ZBTB42, ADIPOQ, SERPINA10, MPEG1, NIPSNAP3B, ATG9B, MYBPHL, WNT3A, NXPH4, SYNPO2L, IQCJ, ALPK2, LBX2,
ATOH7, MYO16, SPHK1, AIPL1, GSTT2, HES2, NWD1, CYGB, WNT8B, S100A1, KYNU, RFPL2, BSX, TDRD6, ARRDC2, KIAA2012, ZNF324B, GAD2, KCNE1, CBY3, RDH16, ABCC2, DRC10, GPX6, SCEL,
CNNM1, FMO3, CLEC6A, SPMAP2L, PNPLA1, PLB1, UTS2, GLIPR1L2, CCR9, UNC93A, ZAR1, C1orf232, DYNLT2, CFAP90, CFAP299, UBE2L5, ODAPH, CFAP206, SPACDR, SLC49A3, CCDC163, TMEM275, SEMA3B, PRRT1, FRMD7,
FAM3D, ZNF99, SCARA5, SYCP1, SYCP2, WEE1, MYT1L, TPBGL, GJA3, HLF, CPNE5, RALGDS, PRRT4, MYH13, TFEB, HCN3, CATSPERD, CD48, BBS5, VSX2, ZBTB12, CLDN5, PCDHA7, HLX, C16orf54,
KCNA1, DAPL1, KRT17, CPO, PMP2, AURKC, GP1BB, LRRC3, CCDC159, LHX2, BCL2L10, TP63, OR8J1, PATE2, EPX, NUTM2G, SERPINB8, HFE, KCTD19, BAG5, PLSCR2, PLD6, ZNF750, VWA7, SERINC4,
PAGE4, APBB3, TTC16, DRD4, PCDHGA2, KLK11, KLF2, NKX6-2, NOX3, SV2C, UBQLNL, GRK1, C11orf91, CRYBA4, C12orf60, CXCR6, CPSF4L, RRH, GOLGA8N, ART3, MAGEA12, TTC22, CCDC178, TEX35, NLRP13,
CYP3A43, ZPLD1, ANXA9, NLRP8, OXER1, TAS2R46, AHSP, TNMD, ANGPTL4, SGK2, ANXA8, PRAP1, ITGAM, APOA1, KCNJ13, CXorf58, KCNH1, C17orf100, CLCNKB, TM4SF19, SLC51B, CLASP2, RAD52, SLC35B1, MEA1,
DPF2, COX4I1, RYR2, ENKUR, FKBP10, TENM3, NTMT2, ALDH1A3, GBF1, C17orf75, TUBA1C, XBP1, ATP5ME, POLD1, PFDN2, PFKFB3, ZNF616, PVRIG, SMIM10L2A, DSE, LHFPL4, KREMEN2, SPON2, NOXRED1, ARMC7,
TM9SF4, DEDD, ASCC1, SNURF, TSHZ2, THBS2, NAT14, CSTPP1, MUTYH, TMEM182, NTM, YIPF4, ITM2B, POLR2B, ACOX3, FUT1, RORA, PNKD, OXNAD1, CCNI, LAMB1, TMEM59, FAM185A, TRIM2, RC3H2,
STXBP1, BFAR, SIN3B, MYCBP2, ARK2C, HACL1, BEX1, ANP32A, P4HA1, C1RL, FEM1A, GSTM3, DPYS, SOCS5, SLC25A48, ZBTB32, DORIP1, FAM194C, PLXNA4, ZNHIT2, SEMG1, KCNC1, TCF24, SDCBP2, PLCB1,
FUNDC2, ARFGEF2, UBALD1, CYP2S1, AP3S1, ISG20, CYC1, MTHFD2, UGP2, REDIC1, CERS1, SNX14, ACER2, ELP5, RGS10, PLA2R1, SERBP1, EXOSC6, CYB5R2

Decreased expression (146):
- ARTN (artemin)
- INMT (indolethylamine N-methyltransferase)
- SACK1F (scaffolding CK1 anchoring protein F)
- DYNLT3 (dynein light chain Tctex-type 3)
- LDB2 (LIM domain binding 2)
- PABPC5 (poly(A) binding protein cytoplasmic 5)
- ZNF618 (zinc finger protein 618)
- MAPKAPK3 (MAPK activated protein kinase 3)
- IRAK2 (interleukin 1 receptor associated kinase 2)
- PPM1L (protein phosphatase, Mg2+/Mn2+ dependent 1L)
- GPR63 (G protein-coupled receptor 63)
- PPM1N (protein phosphatase, Mg2+/Mn2+ dependent 1N (putative))
- CACNA2D2 (calcium voltage-gated channel auxiliary subunit alpha2delta 2)
- XRCC6 (X-ray repair cross complementing 6)
- MIMS1 (mitochondrial inner membrane structural 1)
- CFAP300 (cilia and flagella associated protein 300)
- PTAFR (platelet activating factor receptor)
- MEI1 (meiotic double-stranded break formation protein 1)
- NECAB2 (N-terminal EF-hand calcium binding protein 2)
- KCNMB1 (potassium calcium-activated channel subfamily M regulatory beta subunit 1)
- CA1 (carbonic anhydrase 1)
- RLN1 (relaxin 1)
- CFAP58 (cilia and flagella associated protein 58)
- ARHGEF25 (Rho guanine nucleotide exchange factor 25)
- RAMP1 (receptor activity modifying protein 1)
- SDC2 (syndecan 2)
- MMRN2 (multimerin 2)
- FLNC (filamin C)
- DNAH6 (dynein axonemal heavy chain 6)
- RUNDC3B (RUN domain containing 3B)
- MYEOV (myeloma overexpressed)
- LYST (lysosomal trafficking regulator)
- CMKLR2 (chemerin chemokine-like receptor 2)
- CCN2 (cellular communication network factor 2)
- NFIC (nuclear factor I C)
- BTBD6 (BTB domain containing 6)
- STAT4 (signal transducer and activator of transcription 4)
- OPRM1 (opioid receptor mu 1)
- PLEKHA2 (pleckstrin homology domain containing A2)
- BATF3 (basic leucine zipper ATF-like transcription factor 3)
- VASN (vasorin)
- CLDN23 (claudin 23)
- SCN4B (sodium voltage-gated channel beta subunit 4)
- CXCL14 (C-X-C motif chemokine ligand 14)
- COL6A6 (collagen type VI alpha 6 chain)
- FCGR2A (Fc gamma receptor IIa)
- LRRTM1 (leucine rich repeat transmembrane neuronal 1)
- IQCN (IQ motif containing N)
- PAG1 (phosphoprotein membrane anchor with glycosphingolipid microdomains 1)
- PLA2G4B (phospholipase A2 group IVB)
- ABCB5 (ATP binding cassette subfamily B member 5)
- PLAC1 (placenta associated 1)
- HSD17B1 (hydroxysteroid 17-beta dehydrogenase 1)
- PNMT (phenylethanolamine N-methyltransferase)
- OPRK1 (opioid receptor kappa 1)
- ATP6V0B (ATPase H+ transporting V0 subunit b)
- SPATA16 (spermatogenesis associated 16)
- CYP7B1 (cytochrome P450 family 7 subfamily B member 1)
- FRAT1 (FRAT regulator of Wnt signaling pathway 1)
- MAP1A (microtubule associated protein 1A)
- EPHX2 (epoxide hydrolase 2)
- DMRTA1 (DMRT like family A1)
- OSCP1 (organic solute carrier partner 1)
- HTR2B (5-hydroxytryptamine receptor 2B)
- GCK (glucokinase)
- USP51 (ubiquitin specific peptidase 51)
- PDGFB (platelet derived growth factor subunit B)
- RNF103 (ring finger protein 103)
- MAP3K10 (mitogen-activated protein kinase kinase kinase 10)
- ZNF200 (zinc finger protein 200)
- NPTX2 (neuronal pentraxin 2)
- ARFIP2 (ARF interacting protein 2)
- ACY1 (aminoacylase 1)
- CDK2AP1 (cyclin dependent kinase 2 associated protein 1)
- NBPF11 (NBPF member 11)
- CAPN13 (calpain 13)
- NOTCH2NLA (notch 2 N-terminal like A)
- RETSAT (retinol saturase)
- PDE1C (phosphodiesterase 1C)
- MIB1 (MIB E3 ubiquitin protein ligase 1)
- ELOC (elongin C)
- USP42 (ubiquitin specific peptidase 42)
- NUAK1 (NUAK family kinase 1)
- GGA2 (golgi associated, gamma adaptin ear containing, ARF binding protein 2)
- CNOT4 (CCR4-NOT transcription complex subunit 4)
- RLN2 (relaxin 2)
- UBE2D1 (ubiquitin conjugating enzyme E2 D1)
- UQCRC2 (ubiquinol-cytochrome c reductase core protein 2)
- IDH1 (isocitrate dehydrogenase (NADP(+)) 1)
- CSRNP3 (cysteine and serine rich nuclear protein 3)
- DDI2 (DDI proteasomal shuttling factor 2)
- ACTRT3 (actin related protein T3)
- SEC14L4 (SEC14 like lipid binding 4)
- AIF1L (allograft inflammatory factor 1 like)
- NUDT19 (nudix hydrolase 19)
- BCAP31 (B cell receptor associated protein 31)
- C1orf226 (chromosome 1 open reading frame 226)
- EBAG9 (estrogen receptor binding site associated antigen 9)
- ABCF1 (ATP binding cassette subfamily F member 1)
- ANKLE1 (ankyrin repeat and LEM domain containing 1)
- ZNF583 (zinc finger protein 583)
- SLC35D4 (solute carrier family 35 member D4)
- COTL1 (coactosin like F-actin binding protein 1)
- FAM131A (family with sequence similarity 131 member A)
- PIGO (phosphatidylinositol glycan anchor biosynthesis class O)
- DNAAF11 (dynein axonemal assembly factor 11)
- ZER1 (zyg-11 related cell cycle regulator)
- SYTL1 (synaptotagmin like 1)
- FAM81A (family with sequence similarity 81 member A)
- IKZF4 (IKAROS family zinc finger 4)
- PIK3C2B (phosphatidylinositol-4-phosphate 3-kinase catalytic subunit type 2 beta)
- SPG21 (SPG21 abhydrolase domain containing, maspardin)
- RAB20 (RAB20, member RAS oncogene family)
- HS3ST3A1 (heparan sulfate-glucosamine 3-sulfotransferase 3A1)
- SEMA4C (semaphorin 4C)
- SLC9A8 (solute carrier family 9 member A8)
- MAGOHB (mago homolog B, exon junction complex subunit)
- IGSF8 (immunoglobulin superfamily member 8)
- LIN9 (lin-9 DREAM MuvB core complex component)
- SUB1 (SUB1 regulator of transcription)
- UBXN2A (UBX domain protein 2A)
- SCHIP1 (schwannomin interacting protein 1)
- RHOH (ras homolog family member H)
- CLDN6 (claudin 6)
- DECR1 (2,4-dienoyl-CoA reductase 1)
- DIRAS1 (DIRAS family GTPase 1)
- KCNJ6 (potassium inwardly rectifying channel subfamily J member 6)
- PIK3AP1 (phosphoinositide-3-kinase adaptor protein 1)
- SH3PXD2B (SH3 and PX domains 2B)
- ICE1 (interactor of little elongation complex ELL subunit 1)
- FAM13B (family with sequence similarity 13 member B)
- TBC1D20 (TBC1 domain family member 20)
- ECHDC3 (enoyl-CoA hydratase domain containing 3)
- PSEN1 (presenilin 1)
- NUP85 (nucleoporin 85)
- NAT9 (N-acetyltransferase 9)
- SNTG1 (syntrophin gamma 1)
- ZNF623 (zinc finger protein 623)
- STAT2 (signal transducer and activator of transcription 2)
- ERCC4 (ERCC excision repair 4, endonuclease catalytic subunit)
- NOP58 (NOP58 ribonucleoprotein)
- COA5 (cytochrome c oxidase assembly factor 5)
- EEFSEC (eukaryotic elongation factor, selenocysteine-tRNA specific)
- AMOTL2 (angiomotin like 2)
- IL13RA1 (interleukin 13 receptor subunit alpha 1)
- TSEN2 (tRNA splicing endonuclease subunit 2)
